Butyrolactone
Homo sapiens, Enrichr library LINCS L1000 Chem Pert Consensus Sigs

Set type: genes differentially expressed after treatment with a drug or compound
Resource: https://maayanlab.cloud/sigcom-lincs/#/Download

Up-regulated or higher (247):
SKAP2 CD36 NUDT4 UBE2A DSG1 SPRR2B MXRA5 PYCARD LY6D PDZK1IP1 KLK7 ZNF586 SCGB2A2 RHOB FABP5 TUBB2A PPP2R5A SEMA3F MYCBP LDB2 SERPINB5 ITGAE DEFB4A COL15A1 AHSP
IL1R1 SEMA3G HS2ST1 ATP2A3 GRB14 COXFA4L2 RHCG IVL DCPH1 NUSAP1 SH3BP4 DUSP11 SCGB1D2 LAP3 IMPA2 TTC39A SCGB2A1 RAB38 ITGA4 KRT13 SPINT1 SPINK5 BLNK MNDA S100A7
CST6 TMEM45A CAV2 DTX4 MGAM NSDHL FBXL5 ZMPSTE24 NPY1R ATP1B3 HBB ENOPH1 CST7 FCER1A ENPEP SPRR1B LEF1 ARL6IP1 PDIA3 CPB1 KRT23 VDR CXCL1 ANK2 EGLN3
ANPEP CTSV TAC1 GTF2A2 KRT6A TBC1D9 LCN2 SORD TMBIM6 PGAM1 CLCA2 GABRE HSPA2 KCNJ15 NTS COL1A1 KRT6B SC5D S100A8 LSM5 PRKAR2B GATM ACLY IGFBP5 STMN1
PPP2R1B SCD RAB25 TACSTD2 PDE2A PLEK DHRS2 SIAH2 LY6G6C GREB1 TOR1A SLC39A8 PLVAP ACSL1 GREM1 CEACAM6 COL18A1 MMP9 PLK2 TBPL1 HMGB3 ZNF91 PLIN2 SLURP1 CLEC11A
CXCL14 FLG PIK3CB QPCT MMP12 ARG1 PRG2 SPRR1A EMP2 CEMIP2 SERPINE2 TFDP1 HOXB2 RDH11 CRABP2 S100P LYPD3 SCNN1A TYRP1 CCNB2 SUV39H1 CXCR4 REG1B FGFBP1 DEGS1
CALML5 HOXC6 PCLAF CALML3 RAPGEF5 KRT16 CHP2 MME G0S2 PI3 CA12 STAR PTPRE MAPK9 SLC2A10 VAMP7 HSDL2 TGFA KRT2 FABP4 HHEX STC1 IVNS1ABP ATP8A1 GALNT3
KRT1 CYB5A PRC1 LIMA1 HEBP2 CPA3 SLC7A5 SLC16A1 CASP3 EMC7 ACAA2 MSMO1 MKNK2 CEACAM1 HOXC10 HK2 BCL11A RRM2 HSD17B4 FXYD3 GLRX SERINC5 CDH1 PERP LYST
HMG20B HACD2 KLK10 ASAP1 TCN1 CALB1 ALDH3B2 KCNJ2 STX3 ADCY9 GOLT1B CRYBG1 KLK8 TPBG ADM PTGER3 MTF2 CEACAM5 AZGP1 MTA1 PDZK1 ITGB1BP1 TMED5 SGK1 KLK6
MS4A3 SLC39A6 ECD SLC2A1 ATP5ME AQP3 AEBP1 SLC30A1 NETO2 CENPU CTSG RAP1GDS1 PBX3 ELANE PRDX2 MELK SST SQLE P3H2 CA2 TFF3 PAK1

Down-regulated or lower (245):
HACD1, LTBP3, SEMA4C, VGLL4, AKAP7, BPHL, TARBP1, EVL, ACTG2, GMDS, MBP, IER5, FAM13A, KLF9, RUBCNL, MICAL2, HEY1, ADORA2B, SLC2A5, PKIG, IL13RA2, RIN2, ADO, RGS10, TBXAS1,
PMP2, CHI3L1, TMOD1, PYGB, PTN, PLTP, CX3CR1, ITGA3, ZFP36, CHN1, TRPS1, ISLR, LAPTM4B, SLITRK3, SLC22A1, FYB1, HPGDS, CIAO3, LYPD1, PRKCA, SCRG1, EIF3G, PDGFC, C3, GCAT,
TNIK, ATP9A, SAMSN1, IKZF1, TNFRSF10B, CHRM3, SLC11A1, RAMP1, DNAJB1, AXL, KIF14, DEPP1, SERPINB1, GAP43, PLEKHB1, GFPT2, PON3, SLCO1B3, APBA2, TFPI2, ITM2A, MYBPC1, ERGIC3, VNN1, PGAP3,
ZBTB16, PRNP, MOXD1, CHRDL1, CDC42BPA, B4GALT5, HSPA6, TCEAL2, PIK3R1, SIPA1L1, WWTR1, CD59, TSC22D1, CD14, HLA-DQA1, SAMD4A, RIPOR2, SLA, PCMTD2, KCNMA1, ENPP1, GPR17, KCNN4, TOX, GSPT2,
PDE4DIP, BIN1, NLGN1, RUVBL1, SCGB1A1, CP, PHF20, FPR1, LMO3, DAPK1, MYBL1, NPDC1, YTHDF1, CTNND2, NFIB, BAALC, PNMA8A, APOD, EIF3H, HDAC9, GFAP, EIF3D, PFKP, CAP2, SPAG16,
MET, IFRD2, ETNPPL, ELK3, CORO1A, CYBB, GABRP, PTGDS, LMOD1, NBPF10, ZNF423, RRS1, RNASET2, BAG2, NR2F1, RBPMS, DNAJC12, MARCO, GSDME, TIPRL, UCHL1, PLD3, C1QA, IMPDH2, HNMT,
MAOB, ITPKB, ZCCHC24, PGGHG, NDRG2, CSRP1, TAGLN2, IL33, CD4, SLC15A2, MAMLD1, LGSN, SLCO2B1, SPATA20, FOXG1, FEZ1, ID1, ADCY2, BCHE, CEBPB, CSGALNACT1, AQP4, IGFBP1, GTPBP8, MS4A4A,
LPIN1, TFPI, PRELP, GIMAP6, ART3, CRELD2, FXYD6, STX1A, TPST1, HAMP, GSAP, SOX9, LZTFL1, GNAS, ACOT9, ADSL, SIRT3, MSR1, MS4A6A, HLF, KCNMB1, DUSP2, GRB7, ANXA1, SORBS1,
CCK, CD163, LDHB, KRT7, SORL1, SMOX, DDIT4, SYNM, ARHGAP15, CSF1R, OGN, GPRC5B, TXNRD3, ADORA3, AKR7A2, TXLNA, SERPINB6, MLF1, FCGBP, ADGRG6, GEM, CDK5RAP3, APOC1, VSIG4, SNX7,
FAM107A, TIMP4, EFHC2, LHFPL2, PFN2, C3AR1, CHIT1, RIMS3, C1QB, MERTK, MECOM, SDC4, CXCL13, PIK3IP1, EFNA1, CBS, BEX3, LACTB2, OLIG2, LTA4H
